Organism: Homo sapiens
Source: Enrichr library Proteomics Drug Atlas 2023
Set type: proteins whose abundance changes after treatment with a compound
Resource: https://www.nature.com/articles/s41587-022-01539-0

Up-regulated or higher (148):
- HSPG2 (heparan sulfate proteoglycan 2)
- ANTXR2 (ANTXR cell adhesion molecule 2)
- CYP24A1 (cytochrome P450 family 24 subfamily A member 1)
- THSD4 (thrombospondin type 1 domain containing 4)
- ZKSCAN3 (zinc finger with KRAB and SCAN domains 3)
- PCMTD1 (protein-L-isoaspartate (D-aspartate) O-methyltransferase domain containing 1)
- DNMBP (dynamin binding protein)
- HSH2D (hematopoietic SH2 domain containing)
- PLEKHG1 (pleckstrin homology and RhoGEF domain containing G1)
- LYSMD1 (LysM domain containing 1)
- RNF146 (ring finger protein 146)
- USP27X (ubiquitin specific peptidase 27 X-linked)
- ARHGEF10L (Rho guanine nucleotide exchange factor 10 like)
- COL6A1 (collagen type VI alpha 1 chain)
- REPS2 (RALBP1 associated Eps domain containing 2)
- ACVR1 (activin A receptor type 1)
- PLCB4 (phospholipase C beta 4)
- FKBP7 (FKBP prolyl isomerase 7)
- RNF130 (ring finger protein 130)
- PLD3 (phospholipase D family member 3)
- ZNF2 (zinc finger protein 2)
- STYK1 (STY kinase 1)
- GDF15 (growth differentiation factor 15)
- IL17RD (interleukin 17 receptor D)
- GPRC5C (G protein-coupled receptor class C group 5 member C)
- TMUB2 (transmembrane and ubiquitin like domain containing 2)
- WNT16 (Wnt family member 16)
- IRF6 (interferon regulatory factor 6)
- PHF21A (PHD finger protein 21A)
- ZC3H6 (zinc finger CCCH-type containing 6)
- FN1 (fibronectin 1)
- BMERB1 (bMERB domain containing 1)
- FAM219B (family with sequence similarity 219 member B)
- ADAMTS7 (ADAM metallopeptidase with thrombospondin type 1 motif 7)
- TFDP2 (transcription factor Dp-2)
- RNASE4 (ribonuclease A family member 4)
- ZFHX4 (zinc finger homeobox 4)
- LAMA3 (laminin subunit alpha 3)
- AMOT (angiomotin)
- PHF1 (PHD finger protein 1)
- RHBDF1 (rhomboid 5 homolog 1)
- NAPEPLD (N-acyl phosphatidylethanolamine phospholipase D)
- NTSR1 (neurotensin receptor 1)
- TMEM179B (transmembrane protein 179B)
- OPTN (optineurin)
- MSRB2 (methionine sulfoxide reductase B2)
- ETV6 (ETS variant transcription factor 6)
- PPT1 (palmitoyl-protein thioesterase 1)
- NOVA1 (NOVA alternative splicing regulator 1)
- PRG4 (proteoglycan 4)
- ZFYVE28 (zinc finger FYVE-type containing 28)
- ENPP5 (ectonucleotide pyrophosphatase/phosphodiesterase family member 5)
- CYP2U1 (cytochrome P450 family 2 subfamily U member 1)
- PBXIP1 (PBX homeobox interacting protein 1)
- SDR16C5 (short chain dehydrogenase/reductase family 16C member 5)
- TMEM65 (transmembrane protein 65)
- XBP1 (X-box binding protein 1)
- SERPINE1 (serpin family E member 1)
- CAPRIN2 (caprin family member 2)
- TRIM2 (tripartite motif containing 2)
- FAM76A (family with sequence similarity 76 member A)
- PTPN18 (protein tyrosine phosphatase non-receptor type 18)
- COL7A1 (collagen type VII alpha 1 chain)
- CRIP2 (cysteine rich protein 2)
- HMOX1 (heme oxygenase 1)
- LINS1 (lines homolog 1)
- CLDN3 (claudin 3)
- CD82 (CD82 molecule)
- COL14A1 (collagen type XIV alpha 1 chain)
- CD58 (CD58 molecule)
- AGPAT1 (1-acylglycerol-3-phosphate O-acyltransferase 1)
- TNFRSF12A (TNF receptor superfamily member 12A)
- ADIPOR1 (adiponectin receptor 1)
- CEBPZOS (CEBPZ opposite strand)
- FRK (fyn related Src family tyrosine kinase)
- TMEM98 (transmembrane protein 98)
- H1-0 (H1.0 linker histone)
- PCDH1 (protocadherin 1)
- ENO1 (enolase 1)
- PMPCA (peptidase, mitochondrial processing subunit alpha)
- SETDB2 (SET domain bifurcated histone lysine methyltransferase 2)
- RBCK1 (RANBP2-type and C3HC4-type zinc finger containing 1)
- GREB1 (growth regulating estrogen receptor binding 1)
- TEP1 (telomerase associated protein 1)
- ACIN1 (apoptotic chromatin condensation inducer 1)
- FER1L5 (fer-1 like family member 5)
- PLIN2 (perilipin 2)
- RAB43 (RAB43, member RAS oncogene family)
- CCNQ (cyclin Q)
- YPEL5 (yippee like 5)
- CHPF (chondroitin polymerizing factor)
- GLRX (glutaredoxin)
- MCTP2 (multiple C2 and transmembrane domain containing 2)
- PLEKHB1 (pleckstrin homology domain containing B1)
- APLF (aprataxin and PNKP like factor)
- ABTB1 (ankyrin repeat and BTB domain containing 1)
- NFAT5 (nuclear factor of activated T cells 5)
- ADGRG1 (adhesion G protein-coupled receptor G1)
- ABHD3 (abhydrolase domain containing 3, phospholipase)
- RNF167 (ring finger protein 167)
- SLC38A2 (solute carrier family 38 member 2)
- DUOX1 (dual oxidase 1)
- IRAK2 (interleukin 1 receptor associated kinase 2)
- CCDC158 (coiled-coil domain containing 158)
- CBX7 (chromobox 7)
- WDR90 (WD repeat domain 90)
- DPYSL2 (dihydropyrimidinase like 2)
- SREBF1 (sterol regulatory element binding transcription factor 1)
- MBNL2 (muscleblind like splicing regulator 2)
- TPM4 (tropomyosin 4)
- MISP3 (MISP family member 3)
- NOTCH3 (notch receptor 3)
- PTP4A1 (protein tyrosine phosphatase 4A1)
- CELSR3 (cadherin EGF LAG seven-pass G-type receptor 3)
- PPP1R15A (protein phosphatase 1 regulatory subunit 15A)
- SUCO (SUN domain containing ossification factor)
- SLC49A4 (solute carrier family 49 member 4)
- SEC11C (SEC11 homolog C, signal peptidase complex subunit)
- PDCD4 (programmed cell death 4)
- ZNF282 (zinc finger protein 282)
- DNAAF3 (dynein axonemal assembly factor 3)
- HID1 (HID1 domain containing)
- ABLIM3 (actin binding LIM protein family member 3)
- OLFM2 (olfactomedin 2)
- CHST15 (carbohydrate sulfotransferase 15)
- RALGAPA1 (Ral GTPase activating protein catalytic subunit alpha 1)
- SLC25A29 (solute carrier family 25 member 29)
- COX16 (cytochrome c oxidase assembly factor COX16)
- ZNF275 (zinc finger protein 275)
- S100A5 (S100 calcium binding protein A5)
- NOLC1 (nucleolar and coiled-body phosphoprotein 1)
- DCP2 (decapping mRNA 2)
- SLC67A1 (solute carrier family 67 member 1)
- GPRASP2 (G protein-coupled receptor associated sorting protein 2)
- GABPB2 (GA binding protein transcription factor subunit beta 2)
- TMEM223 (transmembrane protein 223)
- VCAN (versican)
- CPN1 (carboxypeptidase N subunit 1)
- COL13A1 (collagen type XIII alpha 1 chain)
- TMT1A (thiol methyltransferase 1A)
- DHRS1 (dehydrogenase/reductase 1)
- SLC5A3 (solute carrier family 5 member 3)
- HEXD (hexosaminidase D)
- FBXL20 (F-box and leucine rich repeat protein 20)
- PPL (periplakin)
- BAIAP3 (BAI1 associated protein 3)
- GRN (granulin precursor)
- RHOBTB3 (Rho related BTB domain containing 3)

Down-regulated or lower (146):
- ADM (adrenomedullin)
- AEN (apoptosis enhancing nuclease)
- ALPK3 (alpha kinase 3)
- AMD1 (adenosylmethionine decarboxylase 1)
- ARFRP1 (ARF related protein 1)
- ARHGEF19 (Rho guanine nucleotide exchange factor 19)
- ARID3B (AT-rich interaction domain 3B)
- ASTE1 (asteroid structure-specific endonuclease 1)
- AURKB (aurora kinase B)
- BACE2 (beta-secretase 2)
- BET1L (Bet1 golgi vesicular membrane trafficking protein like)
- BUB1 (BUB1 mitotic checkpoint serine/threonine kinase)
- CCDC14 (coiled-coil domain containing 14)
- CCDC150 (coiled-coil domain containing 150)
- CCDC9 (coiled-coil domain containing 9)
- CCNA1 (cyclin A1)
- CCNA2 (cyclin A2)
- CCNB1 (cyclin B1)
- CCNF (cyclin F)
- CD320 (CD320 molecule)
- CDC20 (cell division cycle 20)
- CDC6 (cell division cycle 6)
- CDCA2 (cell division cycle associated 2)
- CDCA8 (cell division cycle associated 8)
- CDKAL1 (CDKAL1 threonylcarbamoyladenosine tRNA methylthiotransferase)
- CDKN3 (cyclin dependent kinase inhibitor 3)
- CENPE (centromere protein E)
- CEP72 (centrosomal protein 72)
- COA4 (cytochrome c oxidase assembly factor 4 homolog)
- COA5 (cytochrome c oxidase assembly factor 5)
- COL6A6 (collagen type VI alpha 6 chain)
- COQ10B (coenzyme Q10B)
- CYP51A1 (cytochrome P450 family 51 subfamily A member 1)
- EVA1C (eva-1 homolog C)
- F10 (coagulation factor X)
- FADS1 (fatty acid desaturase 1)
- FAM222B (family with sequence similarity 222 member B)
- FAR1 (fatty acyl-CoA reductase 1)
- FJX1 (four-jointed box kinase 1)
- FRMPD1 (FERM and PDZ domain containing 1)
- FRS2 (fibroblast growth factor receptor substrate 2)
- FXN (frataxin)
- GALNT14 (polypeptide N-acetylgalactosaminyltransferase 14)
- GALNT18 (polypeptide N-acetylgalactosaminyltransferase 18)
- GCNT1 (glucosaminyl (N-acetyl) transferase 1)
- GLMP (glycosylated lysosomal membrane protein)
- GPCPD1 (glycerophosphocholine phosphodiesterase 1)
- GRAMD1A (GRAM domain containing 1A)
- HLA-E (major histocompatibility complex, class I, E)
- HMGCR (3-hydroxy-3-methylglutaryl-CoA reductase)
- HMGCS1 (3-hydroxy-3-methylglutaryl-CoA synthase 1)
- HRH1 (histamine receptor H1)
- IVNS1ABP (influenza virus NS1A binding protein)
- KCTD5 (potassium channel tetramerization domain containing 5)
- KIF20A (kinesin family member 20A)
- KIF22 (kinesin family member 22)
- KIF27 (kinesin family member 27)
- KIF2C (kinesin family member 2C)
- KLHL21 (kelch like family member 21)
- KMT2B (lysine methyltransferase 2B)
- KNSTRN (kinetochore localized astrin (SPAG5) binding protein)
- KPNA2 (karyopherin subunit alpha 2)
- LINGO1 (leucine rich repeat and Ig domain containing 1)
- MAP1LC3B2 (microtubule associated protein 1 light chain 3 beta 2)
- MCOLN1 (mucolipin TRP cation channel 1)
- MGA (MAX dimerization protein MGA)
- MIS18A (MIS18 kinetochore protein A)
- MRFAP1 (Morf4 family associated protein 1)
- MSMO1 (methylsterol monooxygenase 1)
- MTG2 (mitochondrial ribosome associated GTPase 2)
- MTRR (5-methyltetrahydrofolate-homocysteine methyltransferase reductase)
- MYC (MYC proto-oncogene, bHLH transcription factor)
- MYH8 (myosin heavy chain 8)
- NAA38 (N-alpha-acetyltransferase 38, NatC auxiliary subunit)
- NAGS (N-acetylglutamate synthase)
- NFE2L1 (NFE2 like bZIP transcription factor 1)
- NHP2 (NHP2 ribonucleoprotein)
- ODC1 (ornithine decarboxylase 1)
- OIP5 (Opa interacting protein 5)
- PAH (phenylalanine hydroxylase)
- PAQR7 (progestin and adipoQ receptor family member 7)
- PBK (PDZ binding kinase)
- PCLAF (PCNA clamp associated factor)
- PKMYT1 (protein kinase, membrane associated tyrosine/threonine 1)
- PLAAT3 (phospholipase A and acyltransferase 3)
- PLK1 (polo like kinase 1)
- PPP1R15B (protein phosphatase 1 regulatory subunit 15B)
- PPTC7 (protein phosphatase targeting COQ7)
- PROSER3 (proline and serine rich 3)
- PSEN2 (presenilin 2)
- PSRC1 (proline and serine rich coiled-coil 1)
- PTTG1 (PTTG1 regulator of sister chromatid separation, securin)
- RCE1 (Ras converting CAAX endopeptidase 1)
- RNF145 (ring finger protein 145)
- RRM2 (ribonucleotide reductase regulatory subunit M2)
- SACK1D (scaffolding CK1 anchoring protein D)
- SAPCD2 (suppressor APC domain containing 2)
- SCD (stearoyl-CoA desaturase)
- SELENOI (selenoprotein I)
- SEMA7A (semaphorin 7A (JohnMiltonHagen blood group))
- SHCBP1 (SHC binding and spindle associated 1)
- SIVA1 (SIVA1 apoptosis inducing factor)
- SLC15A4 (solute carrier family 15 member 4)
- SLC16A6 (solute carrier family 16 member 6)
- SLC30A6 (solute carrier family 30 member 6)
- SLC38A12 (solute carrier family 38 member 12)
- SLC4A11 (solute carrier family 4 member 11)
- SLC4A7 (solute carrier family 4 member 7)
- SLC71A2 (solute carrier family 71 member 2)
- SLC7A1 (solute carrier family 7 member 1)
- SMTN (smoothelin)
- SPC24 (SPC24 component of NDC80 kinetochore complex)
- SPDL1 (spindle apparatus coiled-coil protein 1)
- SSNA1 (SS nuclear autoantigen 1)
- ST3GAL1 (ST3 beta-galactoside alpha-2,3-sialyltransferase 1)
- TAF1B (TATA-box binding protein associated factor, RNA polymerase I subunit B)
- TK1 (thymidine kinase 1)
- TMEM131L (transmembrane 131 like)
- TMEM161A (transmembrane protein 161A)
- TMEM237 (transmembrane protein 237)
- TMEM248 (transmembrane protein 248)
- TMEM259 (transmembrane protein 259)
- TMX2 (thioredoxin related transmembrane protein 2)
- TOP2A (DNA topoisomerase II alpha)
- TOR3A (torsin family 3 member A)
- TOR4A (torsin family 4 member A)
- TRIM32 (tripartite motif containing 32)
- TSPAN14 (tetraspanin 14)
- TSPAN31 (tetraspanin 31)
- TSPAN5 (tetraspanin 5)
- TSPAN6 (tetraspanin 6)
- TTPA (alpha tocopherol transfer protein)
- TYMS (thymidylate synthetase)
- UBE2C (ubiquitin conjugating enzyme E2 C)
- UBE2S (ubiquitin conjugating enzyme E2 S)
- UBE2T (ubiquitin conjugating enzyme E2 T)
- UCK2 (uridine-cytidine kinase 2)
- ULBP3 (UL16 binding protein 3)
- UNC93B1 (unc-93B1 regulator of TLR signaling)
- VIM (vimentin)
- XTBD1 (XRN2 binding domain containing 1)
- ZMYND19 (zinc finger MYND-type containing 19)
- ZNF101 (zinc finger protein 101)
- ZNF165 (zinc finger protein 165)
- ZNF324 (zinc finger protein 324)
- ZNF608 (zinc finger protein 608)

Gene set: Taranabant
